# UNC1215

Organism: Homo sapiens
Source: PTMsigDB
Category: sites that change under a drug in P100 assays

Proteins with sites that go up (66):
- NOLC1 (nucleolar and coiled-body phosphoprotein 1): S538 up
- LARP1 (La ribonucleoprotein 1, translational regulator): S548 up
- TOP2B (DNA topoisomerase II beta): S1581 up
- NPM1 (nucleophosmin 1): T199 up; S10 up
- AGAP1 (ArfGAP with GTPase domain, ankyrin repeat and PH domain 1): S422 up
- TP53BP1 (tumor protein p53 binding protein 1): T1672 up
- NOL7 (nucleolar protein 7): S133 up
- HNRNPA1 (heterogeneous nuclear ribonucleoprotein A1): S22 up
- SP1 (Sp1 transcription factor): S7 up
- FAM111A (FAM111 trypsin like peptidase A): S62 up
- RANBP2 (RAN binding protein 2): S1509 up
- MAP2K3 (mitogen-activated protein kinase kinase 3): S218 up
- MPRIP (myosin phosphatase Rho interacting protein): T542 up
- SENP6 (SUMO specific peptidase 6): S221 up
- WIZ (WIZ zinc finger): S1017 up
- SRRM2 (serine/arginine repetitive matrix 2): S2702 up; S295 up; S297 up
- CARHSP1 (calcium regulated heat stable protein 1): S30 up
- RBBP5 (RB binding protein 5, histone lysine methyltransferase complex subunit): S497 up
- SLAIN2 (SLAIN family member 2): S377 up
- KIF20A (kinesin family member 20A): S878 up
- PCM1 (pericentriolar material 1): S93 up
- PGM2 (phosphoglucomutase 2): S165 up
- CDC42EP3 (CDC42 effector protein 3): S108 up
- P57059: T473 up
- ZNF638 (zinc finger protein 638): S605 up
- SCAF11 (SR-related CTD associated factor 11): S796 up
- IWS1 (interacts with SUPT6H, CTD assembly factor 1): S720 up
- ALYREF (Aly/REF export factor): S8 up
- CDK3 (cyclin dependent kinase 3): Y15 up
- SRSF11 (serine and arginine rich splicing factor 11): S207 up
- GRB10 (growth factor receptor bound protein 10): S418 up
- WBP11 (WW domain binding protein 11): S237 up
- NCOR2 (nuclear receptor corepressor 2): S67 up
- CDK2 (cyclin dependent kinase 2): Y15 up
- MAGED2 (MAGE family member D2): S218 up
- ZNF318 (zinc finger protein 318): S501 up
- EIF2AK2 (eukaryotic translation initiation factor 2 alpha kinase 2): S83 up
- RBM33 (RNA binding motif protein 33): S41 up
- PAK4 (p21 (RAC1) activated kinase 4): S181 up
- DPF2 (double PHD fingers 2): S142 up
- CDC37 (cell division cycle 37, HSP90 cochaperone): S13 up
- BAD (BCL2 associated agonist of cell death): S99 up
- EIF4G3 (eukaryotic translation initiation factor 4 gamma 3): S1131 up
- PUM1 (pumilio RNA binding family member 1): S209 up
- MAP2K6 (mitogen-activated protein kinase kinase 6): S207 up
- MATR3 (matrin 3): S188 up
- LMNB1 (lamin B1): S23 up
- ITPR3 (inositol 1,4,5-trisphosphate receptor type 3): S916 up
- EDC4 (enhancer of mRNA decapping 4): S729 up
- DLG1 (discs large MAGUK scaffold protein 1): S619 up
- LDB1 (LIM domain binding 1): S302 up
- ZCCHC24 (zinc finger CCHC-type containing 24): S65 up
- RGPD3 (RANBP2 like and GRIP domain containing 3): S797 up
- OSBPL3 (oxysterol binding protein like 3): S16 up
- TP53BP2 (tumor protein p53 binding protein 2): S480 up
- GLI2 (GLI family zinc finger 2): S970 up
- CDK1 (cyclin dependent kinase 1): Y15 up
- SIPA1L1 (signal induced proliferation associated 1 like 1): S1127 up
- C1orf52 (chromosome 1 open reading frame 52): S158 up
- AFF4 (ALF transcription elongation factor 4): S1058 up
- MICALL1 (MICAL like 1): S471 up
- ARHGAP5 (Rho GTPase activating protein 5): S1176 up
- A9Z1X7: S778 up
- PTPN12 (protein tyrosine phosphatase non-receptor type 12): S435 up
- SUFU (SUFU negative regulator of hedgehog signaling): S301 up
- LRBA (LPS responsive beige-like anchor protein): S1299 up

Proteins with sites that go down (34):
- ABI1 (abl interactor 1): S183 down
- AHSG (alpha 2-HS glycoprotein): S138 down
- AKIRIN2 (akirin 2): S21 down
- ANLN (anillin, actin binding protein): S72 down
- ARHGEF5 (Rho guanine nucleotide exchange factor 5): S11 down
- CAMK2A (calcium/calmodulin dependent protein kinase II alpha): T286 down
- CAMK2D (calcium/calmodulin dependent protein kinase II delta): T287 down
- CDC25C (cell division cycle 25C): T48 down
- CHAF1A (chromatin assembly factor 1 subunit A): S772 down
- CSNK2B (casein kinase 2 beta): S209 down
- CSPP1 (centrosome and spindle pole associated protein 1): S459 down
- CWC22 (CWC22 spliceosome associated protein): S829 down
- EIF3F (eukaryotic translation initiation factor 3 subunit F): S258 down
- FOSL2 (FOS like 2, AP-1 transcription factor subunit): S200 down
- H1-10 (H1.10 linker histone): S31 down
- HNRNPU (heterogeneous nuclear ribonucleoprotein U): S4 down
- LMNA (lamin A/C): S22 down
- MLF2 (myeloid leukemia factor 2): S238 down
- P12763: S323 down
- PKP3 (plakophilin 3): S95 down
- PRKCA (protein kinase C alpha): S226 down
- SCFD1 (sec1 family domain containing 1): S303 down
- SETD2 (SET domain containing 2, histone lysine methyltransferase): T2056 down
- SH3RF3 (SH3 domain containing ring finger 3): S381 down
- SIPA1 (signal-induced proliferation-associated 1): S67 down
- SPAG1 (sperm associated antigen 1): S423 down
- STAT3 (signal transducer and activator of transcription 3): Y705 down
- TCOF1 (treacle ribosome biogenesis factor 1): T1358 down
- TLN1 (talin 1): S425 down
- TOMM34 (translocase of outer mitochondrial membrane 34): S186 down
- UBAP2L (ubiquitin associated protein 2 like): S609 down
- YRDC (yrdC N6-threonylcarbamoyltransferase domain containing): S60 down
- ZC3H18 (zinc finger CCCH-type containing 18): S534 down
- ZFP91 (ZFP91 zinc finger protein, atypical E3 ubiquitin ligase): S110 down

Proteins with sites that go both ways (5):
- AHNAK (AHNAK nucleoprotein): S5830 down; S210 up
- HSF1 (heat shock transcription factor 1): S363 down; S303 up
- MAP4 (microtubule associated protein 4): S14 up; S358 down
- PLEC (plectin): S21 up; S1732 down
- RPS6 (ribosomal protein S6): S236 down; S240 up
